Organism: Homo sapiens
Source: CM4AI KOLF21J CRISPRi Gene Perturbation Atlas, Harmonizome

Up-regulated genes (250):
ACTB, AGR2, AKR7L, ALCAM, ALOXE3, AMER3, AMPD1, APCDD1L, ARF4, ARGLU1, ARHGEF25, ASB5, ASPSCR1, ATAD1, ATOH1, ATP5MC2, ATP6V0A4, B3GNT3, BACE1, BCL2L15, BFAR, BSND, C2CD4B, C9orf152, CA7,
CACNG1, CCZ1B, CD93, CDC14B, CDKN2B, CHI3L2, CHMP4A, CIMAP1B, COX4I1, CPA1, CPHXL, CRISP1, CRYBB3, CTNNAL1, CUTA, CYBA, CYP1A1, CYP21A2, CYP4B1, CYP4F22, DEFB134, DNAAF1, DNAJB6, DNAJC28, DNTT,
DPH6, DR1, DRD2, DUSP23, EBI3, EEF1A1, EIF3E, ELF1, ESPNL, EVI2A, EXOSC7, FAM181B, FER, FGB, FGFRL1, FOS, FPR2, FREM2, GABRR3, GALR2, GALR3, GATA2, GFAP, GLYAT, GMCL2,
GNG5B, GOLGA8N, GOLM1, GON4L, GP1BB, GPBP1, GPR142, GSG1L2, GUCY2D, H1-10, H2AC19, H3-3A, H3C13, H3C6, HDAC11, HEMK1, HGFAC, HMX3, HSD11B1, HSPE1, IER2, IGFL3, IKBIP, IL16, IL17B,
IL18R1, IL1RAPL2, ITGAM, KCMF1, KCNA6, KCNIP1, KCNN4, KDM3A, KIAA1755, KIF1A, KL, KLF5, LAMTOR5, LOC102724877, LRIT3, LRRC73, LRRC74B, LTC4S, MAPK11, MAPK8IP2, MATCAP2, MGAT5, MGST1, MINDY1, MINDY4B,
MIS18A, MISP, MME, MOBP, MS4A4E, MS4A6E, MSMP, MT3, MUC6, MUCL3, MUSK, MYL6, MYMK, MYOC, NCBP2, NDUFS6, NFXL1, NOL12, NOVA1, NPIPB8, NPY1R, NUP155, NYX, OLAH, OOSP4B,
OR14A2, OR2A1, OR51B5, OR52N2, OR56A3, OSBPL8, OTC, OTUB2, P2RY13, PAX5, PBX1, PDE1B, PIGZ, PITX3, PKDREJ, PLAA, PLEKHG7, POLL, PRAM1, PRDX1, PRG3, PRR22, PRSS36, PRSS41, PTH,
PTMA, PTN, PVR, PVRIG, PYGO1, QDPR, RAB22A, RAB40AL, RAMP1, RHOXF2, RIIAD1, RLBP1, RNASE9, RPL24, RTN2, S100B, SEPTIN2, SERINC4, SFTPB, SGTB, SH3GL2, SHE, SIGLEC7, SLC22A6, SLC22A8,
SLC37A2, SLC6A1, SLITRK3, SMIM35, SNX19, SOHLH1, SP3, SPAAR, SPATA4, SPDEF, SPI1, SRP9, ST3GAL5, SUSD2, TAF9B, TAS1R1, TAS2R46, TBPL2, TBX15, TESPA1, TEX52, TEX53, TGIF2, TGM3, TGM6,
TMEM212, TMEM47, TMPRSS12, TMSB4X, TMUB2, TRAM1L1, TRMT10C, TRPM6, TSC22D3, TTC24, TTC36, TWIST1, UBE2U, UGT1A8, UTS2R, WDR38, WDR87, WFDC6, WNT10B, WNT7B, ZIM2, ZNF189, ZNF689, ZNF710, ZPLD1

Silenced gene: BRD1
